Organism: Homo sapiens
Source: Harmonizome dataset CMAP Signatures of Differentially Expressed Genes for Small Molecules
Set type: small molecule perturbation
Association: gene-small molecule associations by differential expression of gene following small molecule perturbation
Measurement: gene expression by microarray

Increased expression (99):
MYOZ1, RGS12, STOML1, GFOD3P, MAN1A2, MAPK11, GPR85, THY1, SYDE1, L3MBTL1, ARTN, TBC1D1, MPZ, CD200, TP63, OR7A17, CLTCL1, SLC22A1, COLEC10, PGGHG, BRF1, PNMA3, GNAQ, FUT2, EMID1,
SRSF5, PDGFA, GFI1, LCAT, MT3, CRISP2, HUWE1, VNN2, MECOM, OAZ3, HPX, OR2F1, RB1, PAK4, C8orf44, CCL24, TBX6, TRAPPC9, KLK10, FKBP10, DEFA4, IGLL1, GPR15, YIF1B, TP53I11,
SOCS1, GJA8, FGD2, FLT1, KIF1C, UPK2, ZBTB17, CRHR1, GIPR, UBXN1, VPS53, TBL2, CREBZF, RARG, PHEX, SMPD2, ATF5, IGHG1, LUZP4, CD160, DLG1, LTBP4, KCNF1, PKD1L1-AS1, MAGEA8,
NPR1, C11orf16, AFDN, TMT1A, FKBP6, TBKBP1, JUND, NPTXR, MED25, RORB, CDKN1C, SAA3P, CYP24A1, H6PD, PKNOX2, FGF6, BAZ2A, OMD, MADCAM1, ID4, SERHL2, KITLG, CEACAM7, DOP1B

Decreased expression (97):
- ABCB9 (ATP binding cassette subfamily B member 9)
- ANP32A-IT1 (ANP32A intronic transcript 1)
- ANXA2P1 (annexin A2 pseudogene 1)
- APOBEC2 (apolipoprotein B mRNA editing enzyme catalytic subunit 2)
- ART1 (ADP-ribosyltransferase 1)
- BDKRB1 (bradykinin receptor B1)
- CACNA2D2 (calcium voltage-gated channel auxiliary subunit alpha2delta 2)
- CBS (cystathionine beta-synthase)
- CCDC186 (coiled-coil domain containing 186)
- CCT6B (chaperonin containing TCP1 subunit 6B)
- CLDN1 (claudin 1)
- CLDN8 (claudin 8)
- CLSTN3 (calsyntenin 3)
- COPZ2 (coat protein complex I subunit zeta 2)
- CYTH3 (cytohesin 3)
- DBNDD1 (dysbindin domain containing 1)
- DHRS9 (dehydrogenase/reductase 9)
- DMTN (dematin actin binding protein)
- DNM3 (dynamin 3)
- DPF3 (double PHD fingers 3)
- EGLN3 (egl-9 family hypoxia inducible factor 3)
- ELAC1 (elaC ribonuclease Z 1)
- EPN1 (epsin 1)
- ERN2 (endoplasmic reticulum to nucleus signaling 2)
- FBXO31 (F-box protein 31)
- FLJ21369
- GLB1L (galactosidase beta 1 like)
- GLCE (glucuronic acid epimerase)
- GNG3 (G protein subunit gamma 3)
- GNG4 (G protein subunit gamma 4)
- GNG7 (G protein subunit gamma 7)
- GPRIN2 (G protein regulated inducer of neurite outgrowth 2)
- GRAMD1C (GRAM domain containing 1C)
- GREB1L (GREB1 like retinoic acid receptor coactivator)
- GTF3C5 (general transcription factor IIIC subunit 5)
- GUSBP3 (GUSB pseudogene 3)
- HDAC7 (histone deacetylase 7)
- IFIT2 (interferon induced protein with tetratricopeptide repeats 2)
- IL4R (interleukin 4 receptor)
- ITIH2 (inter-alpha-trypsin inhibitor heavy chain 2)
- KIAA0319L (KIAA0319 like)
- LIMD2 (LIM domain containing 2)
- LINC00597 (long independently transcribed non-coding RNA 597)
- LMO7 (LIM domain 7)
- LOC157562
- LOC257152
- LYPD3 (LY6/PLAUR domain containing 3)
- MAGEA12 (MAGE family member A12)
- MAGEA5P (MAGE family member A5, pseudogene)
- MAP3K7CL (MAP3K7 C-terminal like)
- MCMBP (minichromosome maintenance complex binding protein)
- MDM4 (MDM4 regulator of p53)
- MEGF8 (multiple EGF like domains 8)
- MILR1 (mast cell immunoglobulin like receptor 1)
- NDNF (neuron derived neurotrophic factor)
- NEO1 (neogenin 1)
- OGDHL (oxoglutarate dehydrogenase L)
- OLFML2B (olfactomedin like 2B)
- ONECUT2 (one cut homeobox 2)
- OPA3 (outer mitochondrial membrane lipid metabolism regulator OPA3)
- OSMR (oncostatin M receptor)
- PADI1 (peptidyl arginine deiminase 1)
- PCBP4 (poly(rC) binding protein 4)
- PCOLCE (procollagen C-endopeptidase enhancer)
- PIP (prolactin induced protein)
- PLCD1 (phospholipase C delta 1)
- PLCG2 (phospholipase C gamma 2)
- PRELID3A (PRELI domain containing 3A)
- PREX2 (phosphatidylinositol-3,4,5-trisphosphate dependent Rac exchange factor 2)
- PRRG4 (proline rich and Gla domain 4)
- PSORS1C1 (psoriasis susceptibility 1 candidate 1)
- PTGS2 (prostaglandin-endoperoxide synthase 2)
- PTK6 (protein tyrosine kinase 6)
- QPCTL (glutaminyl-peptide cyclotransferase like)
- RLN1 (relaxin 1)
- RNF125 (ring finger protein 125)
- RNF39 (ring finger protein 39)
- SALL2 (spalt like transcription factor 2)
- SAYSD1 (SAYSVFN motif domain containing 1)
- SLAMF7 (SLAM family member 7)
- SLC9A7 (solute carrier family 9 member A7)
- STAG3 (STAG3 cohesin complex component)
- TBL1XR1 (TBL1X/Y related 1)
- TCEAL2 (transcription elongation factor A like 2)
- TET3 (tet methylcytosine dioxygenase 3)
- THNSL1 (threonine synthase like 1)
- TINAGL1 (tubulointerstitial nephritis antigen like 1)
- TMEM74B (transmembrane protein 74B)
- TNFSF18 (TNF superfamily member 18)
- TRAPPC13 (trafficking protein particle complex subunit 13)
- UBQLN4 (ubiquilin 4)
- ZNF268 (zinc finger protein 268)
- ZNF334 (zinc finger protein 334)
- ZNF41 (zinc finger protein 41)
- ZNF446 (zinc finger protein 446)
- ZNF639 (zinc finger protein 639)
- ZNF747 (zinc finger protein 747)

Gene list: guaifenesin-3814
